Organism: Homo sapiens
Source: Harmonizome dataset Tahoe Therapeutics Tahoe 100M Perturbation Atlas
Set type: drug perturbation
Association: gene-drug perturbation associations by differential expression of gene following drug perturbation
Measurement: gene expression by RNA-seq

Increased expression (100):
LOC112694756, FTH1, EXT1, ZSWIM6, NAV2, HIVEP2, INTS6, EEF2, SMAD3, MYH9, FLNA, DDIT4, PLEC, ACTG1, PDLIM5, ZCCHC7, TLE4, EIF4H, PPP1R15A, ARIH1, SHB, PALLD, RNF213, KCNMA1, SPTBN1,
LMNA, RPS4X, UBAP2, RPS2, GOLGB1, GFPT2, LDHA, ICAM1, HERPUD1, SUCO, SEMA4A, NDRG1, CRY1, COL4A2, POTEF, VEGFA, SRRM2, DOCK5, ACTN1, ATF3, CTBP2, RABGEF1, SURF4, SEPTIN9, TMBIM6,
IGFN1, CREB5, AKAP9, GFPT1, NUP98, FHL2, COL27A1, LYST, MKNK2, HERC4, SAMD4A, SF3B1, EPAS1, GDI2, TTC3, MPRIP, KYNU, TUT7, ZMIZ1, PGM3, STAT3, SLC7A5, ITGA3, PALM2AKAP2, EIF4G1,
MCL1, RPS20, PRRC2A, GPATCH2L, SPAG9, HDLBP, VAV2, SLC6A6, YKT6, PTPRJ, TRA2A, SLC39A14, ACTN4, TMED2, DSCAM, PLEKHA6, SLC31A1, EIF3H, TOM1L2, LPP, TLN1, NEDD4, IGFBP3, SUPT6H, LHFPL2

Decreased expression (100):
ASPH, CCL2, PTMA, NAMPT, MAP1B, GLS2, HSPA5, CP, RAI14, SPARC, ABCA1, PTBP3, VIM, FRMD4A, STAT1, ZFP36L1, GPC6, CD44, MDM2, YWHAZ, TFPI, SCD, RPS6, OSBPL3, TMSB10,
RPS24, UGCG, CPEB2, ANKRD10, TXNRD1, NUCKS1, SBF2, HIF1A, PARP14, TRAM1, EPS8, ITFG1, UBE2D2, P3H2, PLIN2, MPZL1, ANLN, TRIM56, MARCHF6, SPATS2L, ZMYND8, CXCL8, TPT1, CDCP1, SOD2,
HLA-B, RIPK2, PDIA4, HSP90AA1, KLF7, DLG1, PGK1, TSHZ2, MMP7, DCBLD2, CBX3, NPEPPS, AP3B1, ATP13A3, CXCL3, PTGR1, ADAM10, PDIA3, TANC2, PPP1CB, RHEX, ITGAV, DIAPH3, CALD1, DHX9,
SP3, MT2A, RTN4, DIAPH2, UBE2K, LYN, MAP3K2, AZIN1, PRKD3, G3BP1, STK17A, CAPZA1, IFI16, AHNAK, HSP90B1, ECPAS, CADM1, ADAR, TMEM165, TM4SF1, MKI67, EML4, ETV6, AGFG1, ACSL4

Gene list: Elagolix sodium_A498
Elagolix sodium perturbation in A498 cell line (Tahoe Therapeutics)
